pentamidine-2473
Homo sapiens, Harmonizome dataset CMAP Signatures of Differentially Expressed Genes for Small Molecules

Set type: small molecule perturbation
Association: gene-small molecule associations by differential expression of gene following small molecule perturbation
Measurement: gene expression by microarray

Increased expression (97):
ABL2, ACAN, AGT, ANKEF1, AP1M2, ARVCF, ATP6V1G2, B4GALNT1, BCAS3, BMP5, C11orf16, C6, CBFA2T2, CCL27, CCZ1, CD5, CDC42, CFAP410, CIITA, CLIC5, CNKSR2, CPB2, CREM, CRMP1, CXCL6,
CYP2A7, CYP2C9, EFR3B, ERG, EXOSC2, FN1, GJD2, GNA11, GNRH1, GP1BA, HTR1B, IFNA17, ITGBL1, KANK1, KCNJ5, KLF3, KLHL36, KRT9, LILRB3, LMF1, LOX, MAP2K7, MYO7B, MYOC, MYOZ3,
NEUROD4, NFKBIB, NOX1, NPAS2, NPR1, NTRK2, NXPH4, OTUB1, P2RY13, PAK4, PHACTR1, PHF8, PLA2G6, POU2F2, PPT2, PRAMEF11, PURG, RAB26, RAB6B, RAD54B, RAMP1, RANBP1, RBP4, REST, RHAG,
RUFY3, SARM1, SBNO2, SCN10A, SH2D4A, SIGLEC8, SLC24A1, SLC49A3, SRC, SSH3, TAS2R1, TFF2, THTPA, TNFRSF25, TRPV5, TSGA10, TTC38, TWF1, WDR55, ZBTB17, ZER1, ZNF235

Decreased expression (99):
- ABCB4 (ATP binding cassette subfamily B member 4)
- ADTRP (androgen dependent TFPI regulating protein)
- AEN (apoptosis enhancing nuclease)
- AGPAT4 (1-acylglycerol-3-phosphate O-acyltransferase 4)
- ALS2CL (ALS2 C-terminal like)
- AMDHD2 (amidohydrolase domain containing 2)
- AMIGO2 (adhesion molecule with Ig like domain 2)
- ATG2B (autophagy related 2B)
- ATG4A (autophagy related 4A cysteine peptidase)
- AXIN1 (axin 1)
- BTBD8 (BTB domain containing 8)
- BTF3P12 (basic transcription factor 3 pseudogene 12)
- C1orf56 (chromosome 1 open reading frame 56)
- CARF (calcium responsive transcription factor)
- CD1D (CD1d molecule)
- CDC37L1 (cell division cycle 37 like 1, HSP90 cochaperone)
- CDK3 (cyclin dependent kinase 3)
- CFP (complement factor properdin)
- CHML (CHM like Rab escort protein)
- CLCN2 (chloride voltage-gated channel 2)
- CLEC2D (C-type lectin domain family 2 member D)
- CLEC7A (C-type lectin domain containing 7A)
- CTSO (cathepsin O)
- CYP27B1 (cytochrome P450 family 27 subfamily B member 1)
- DNA2 (DNA replication helicase/nuclease 2)
- DNM3 (dynamin 3)
- DSPP (dentin sialophosphoprotein)
- DYSF (dysferlin)
- ENAH (ENAH actin regulator)
- FOSB (FosB proto-oncogene, AP-1 transcription factor subunit)
- G0S2 (G0/G1 switch 2)
- GBA1LP (glucosylceramidase beta 1 like, pseudogene)
- GID4 (GID complex subunit 4 homolog)
- GNL1 (G protein nucleolar 1)
- GRIP2 (glutamate receptor interacting protein 2)
- HDHD3 (haloacid dehalogenase like hydrolase domain containing 3)
- HERC3 (HECT and RLD domain containing E3 ubiquitin protein ligase 3)
- IGFBP2 (insulin like growth factor binding protein 2)
- IL22 (interleukin 22)
- INO80D (INO80 complex subunit D)
- IREB2 (iron responsive element binding protein 2)
- JADE3 (jade family PHD finger 3)
- KCTD20 (potassium channel tetramerization domain containing 20)
- KCTD7 (potassium channel tetramerization domain containing 7)
- KPTN (kaptin, actin binding protein)
- LRRK1 (leucine rich repeat kinase 1)
- LSP1 (lymphocyte specific protein 1)
- MAP3K1 (mitogen-activated protein kinase kinase kinase 1)
- MCTP2 (multiple C2 and transmembrane domain containing 2)
- MICOS10P1 (MICOS10 pseudogene 1)
- MMP9 (matrix metallopeptidase 9)
- MREG (melanoregulin)
- NPIPB3 (nuclear pore complex interacting protein family member B3)
- NUPR1 (nuclear protein 1, transcriptional regulator)
- NUS1P3 (NUS1 pseudogene 3)
- P2RY6 (pyrimidinergic receptor P2Y6)
- PANX1 (pannexin 1)
- PGGT1B (protein geranylgeranyltransferase type I subunit beta)
- PODXL2 (podocalyxin like 2)
- POM121 (POM121 transmembrane nucleoporin)
- PPM1H (protein phosphatase, Mg2+/Mn2+ dependent 1H)
- PPP1R3C (protein phosphatase 1 regulatory subunit 3C)
- PRICKLE3 (prickle planar cell polarity protein 3)
- PRSS53 (serine protease 53)
- PYGB (glycogen phosphorylase B)
- RAB33A (RAB33A, member RAS oncogene family)
- RAB3A (RAB3A, member RAS oncogene family)
- RAB3IL1 (RAB3A interacting protein like 1)
- RABL6 (RAB, member RAS oncogene family like 6)
- RHBDF2 (rhomboid 5 homolog 2)
- RPL13P5 (ribosomal protein L13 pseudogene 5)
- SCAMP5 (secretory carrier membrane protein 5)
- SCD5 (stearoyl-CoA desaturase 5)
- SCUBE3 (signal peptide, CUB domain and EGF like domain containing 3)
- SGCG (sarcoglycan gamma)
- SIDT1 (SID1 transmembrane family member 1)
- SLC50A1 (solute carrier family 50 member 1)
- SLC7A2 (solute carrier family 7 member 2)
- SNX15 (sorting nexin 15)
- SPON2 (spondin 2)
- ST8SIA4 (ST8 alpha-N-acetyl-neuraminide alpha-2,8-sialyltransferase 4)
- TAOK1 (TAO kinase 1)
- TICAM1 (TIR domain containing adaptor molecule 1)
- TLR4 (toll like receptor 4)
- TMEM254 (transmembrane protein 254)
- TMEM53 (transmembrane protein 53)
- TNFSF14 (TNF superfamily member 14)
- TRIM25 (tripartite motif containing 25)
- TTC33 (tetratricopeptide repeat domain 33)
- TXLNG (taxilin gamma)
- WDR62 (WD repeat domain 62)
- XAB2 (XPA binding protein 2)
- XYLT2 (xylosyltransferase 2)
- ZBTB10 (zinc finger and BTB domain containing 10)
- ZNF155 (zinc finger protein 155)
- ZNF197 (zinc finger protein 197)
- ZNF37BP (zinc finger protein 37B, pseudogene)
- ZNF528 (zinc finger protein 528)
- ZNF804A (zinc finger protein 804A)
